Set: Rosiglitazone-1800 mg/kg in Corn Oil-Rat-Liver-1d
Species: Rattus norvegicus
Database: Enrichr library DrugMatrix
Set type: genes differentially expressed in rat or human cells and tissues after a compound
Resource: https://ntp.niehs.nih.gov/drugmatrix/

Up-regulated or higher (298):
Abcc3, Abhd14b, Acaa1b, Acaa2, Acadvl, Acat1, Acbd6, Acox2, Acsl1, Acsl4, Acsm2, Adh4, Adi1, Adrm1, Adtrp, Afg3l2, Aig1, Ak3, Akr1a1, Akr1d1, Akr7a3, Alas1, Amacr, Ap2m1, Apoe,
ARD1, Asic3, Atad3a, Tat, Atp5f1d, Atp5po, Atp6v1c1, Bcap31, Bcas2, Bkgd, Bola1, Btf3, Bzw1, C1qbp, C8b, Cavin3, Cbs, Ccdc86, Cct5, Cd14, Cd8b, Cdc42, Ces1c, Ces1e, CES5,
Chchd6, Chkb, Chordc1, Ciapin1, Cidea, Cisd1, Cisd3, Clpp, Clpx, Clu, Cmbl, Comtd1, Cox19, Cpt1a, Cpt2, Crat, Creg1, Ctsd, Ctsl, Cyb5a, Cyp2a2, Cyp2c6, Cyp2e1, Cyp3a23-3a1, Dcxr,
Decr1, Degs1, Dhdds, Dpys, Eef2, Ehhadh, Eif2s1, Eif2s2, Eif3g, Eif4a1, Eif4ebp1, Enpp2, Ephx1, Ephx2, Esd, Etf1, Exosc5, Exosc7, Fabp7, Fam98a, Farsb, Fbxo21, Fbxo9, Fmo5, Ftcd,
Fth1, G0s2, Gadd45a, Gars1, Gclc, Gclm, Gjb1, Glyatl2, Gnmt, Gpat4, Gpx2, Grpel1, Gsr, Gsta2, Gstm1, Gsta3, Gstt3, Gys2, Haao, Hacl1, Hadh, Hadhb, Herpud1, Hikeshi, Hmox1, Hprt1,
Hrg, Hsd17b2, Hsd3b7, Hspa8, Hspb8, Hspe1, Ibsp, Igfbp2, Immt, Inmt, Insig2, Insyn1, Kansl2, Lamp2, Lgals8, LOC120102456, LOC679725, Lrrfip2, Manf, Marchf6, Mat1a, Mcrip2, Mgst1, Micos10, Mif,
Mlycd, Mrfap1, Mrnip, Mrpl17, Mrps18b, Mrps35, Mrto4, Msrb1, Mtarc1, Mterf4, Nap1l1, Ncl-ps1, Ncln, Ndufa5, Nipsnap1, Nit1, Nob1, Nploc4, Npm1, Nqo1, Nsa2, Nsun2, Nudt7, Nupr1, Orm1,
Osgin1, Paics, Parl, Pbld1, Pcbp1, Pdia4, Pef1, Pfdn2, Pfkfb1, Pgam1, Pgap6, Pgrmc1, Plau, Pnpla2, Pold4, Ppcs, Ppif, Prdx1, Psat1, Psma1, Psma4, Psma5, Psma6, Psmb2, Psmb3,
Psmb7, Psmc1, Psmc2, Psmc4, Psmc5, Psmd11, Psmd12, Psmd13, Psmd2, Psmd3, Psmd4, Psmd6, Psme4, Pum3, Pxmp2, Pxmp4, Rab5if, Rack1, Rad23b, Ran, Rapgef4, Rbis, Rbm17, Rbm25l1, Rdh16,
Reep6, Retsat, Rexo2, RGD1563521, RGD1564906, Rnps1, Rpl10a, Rpl18, Rps10, Rps20, Rps3a, Rps8, Rpsa, Rraga, Sar1b, Sars1, Selenbp1, Sephs2, Shmt2, Slc25a20, Slc25a33, Slc27a2, Slc38a3, Slc3a2, Slc48a1,
Smad5, Smim14, Sod1, Sod2, Sorbs1, Srm, Srxn1, Ssna1, Stbd1, Stip1, Stmp1, Stradb, Sult1b1, Sult1e1, Tbce, Tfrc, Timm10b, Timm13, Timm23, Timm8a1, Tmem126a, Tmem147, Tmem14c, Tmem205, Tmt1a,
Tor1a, Tp53i13, Tprg1l, Tpsb2, Tsku, Ttc1, Txn1, Ubqln1, Ugdh, Ugp2, UGT1A6, Urah, Use1, Usp14, Usp5, Utp3, Vdac3, Vnn1, Vps29, Wdr12, Wdr45, Zfp354a

Down-regulated or lower (302):
A2m, Aadac, Aadat, Abat, Abca8a, Abcb11, Abcc6, Acad8, Acadm, Acly, Acsl3, Acss2, Adh1c, Agxt2, Aif1, Alad, Alb, Alcam, Amfr, Anapc11, Ang, Ankrd13c, Anpep, Apoa2, Apoa5,
Apoc1, Arap1, Arhgef19, Asgr2, Atp5f1a, Atp5mc2, Atp5mc3, Atp5mf, Avpr1a, Azgp1, Baat, Babam2, Bckdhb, Bsg, C1qa, C1qb, C1qc, C1s, C2, C3, C4bpa, C4bpb, Ca3, Calm2, Carhsp1,
Ccl6, Cd302, Cd36, Cd74, Cdc50a, Cdh1, Cdo1, Cfi, Clec4f, Cmpk1, Col18a1, Col4a1, Comt, Cops9, Copz1, Cox7b, Cp, Cpb2, Cpn1, Crem, Csad, Csrp1, Cth, Ctsc, Ctsh,
Ctss, Cxcl12, Cycs, Cyp17a1, Cyp2c11, Cyp2c22, Cyp4f6, Cyp51, Cyp7a1, Ddc, Ddhd1, Dek, Depp1, Dgat2, Dhtkd1, Dio1, Dnase1l3, Dnpep, Dpyd, Dynlt3, Ebp, Echdc1, Echs1, Eef1b2, Egfr,
Enpep, Erp29, Etfb, F10, Fabp1, Fads1, Fads2, Fasn, Fcna, Fdft1, Fgb, G6pc1, Gbe1, Gc, Gck, Gdi2, Gjd2, Gldc, Glod5, Glul, Gnb1, Gne, Gnpnat1, Gucy1b2, Gusb,
Hao2, Hebp1, Helz2, Hhex, Hmga2, Hmgcs1, Hnrnpk, Hnrnpm, Hp, HSD3B, Htra1, Id2, Idi1, Igfbp3, Isca2, Itih3, Itih4, Itm2c, Kat2b, Kcna2, Khk, Pnp, Klkb1, Lage3, Lcat,
Ldha, Ldhal1, Lipc, LOC100910973, LOC120101643, Lrp1, Ltap1, Luc7l2, Lypla1, Lyz2, Maob, Map2k5, Mcee, Mdh2, Mgat4b, Mgmt, Mpc1, Mpst, Mrpl15, Msmo1, Mtarc2, Mvd, Mvk, Myh9, Napa,
Ndufb5, Ndufb8, Nfe2l2, Nipsnap3a, Nit2, Nlgn2, Nme3, Nnt, Npc2, Nr1h3, Nr1h4, Nrbp2, Nrep, Nsdhl, Nt5e, Nudt4, Oaf, Ostf1, Otc, P4hb, Pabir1, Pah, Pck1, Pdia3, Pdia5,
Pdlim1, Pemt, Plaat3, Plac8, Plg, Pmvk, Pnrc1, Pon2, Popdc2, Ppp1r3c, Prdx4, Prodh2, Prph, Psmb10, Psmb9, Psme1, Pts, Pttg1ip, Rab38, Rarres2, Rbp1, Rdh11, RGD1309362, RGD1561181, RGD1565157,
Rida, Rnase4, Rnaset2, Rnls, Rpl10, Rpl12, Rpl39, Rpl6, Rps15, Rrp7a, RT1-Da, RT1-DMb, Sc5d, Scarb1, Scp2, Sdhb, Sec63, Selenof, Selenop, Serf2, Serpina10, Serpina11, Serpina3c, Serpina3m, Serpina3n,
Serpind1, Serping1, Sigmar1, Slc10a1, Slc19a2, Slc22a7, Slc25a25, Slc25a30, Slc40a1, Slc6a13, Slco2b1, Slpi, Smpd1, Snrnp25, Sparc, Spp2, Srd5a1, Stac3, Stmn1, Stt3b, Sub1, Sult2a1, Sumo3, Swi5, Tagln2,
Tbca, Tent2, Tle5, Tm4sf4, Tm9sf2, Tmed2, Tmed7, Tmem176a, Tmem254, Tmem256, Tmem97, Tram1, Tsc22d1, Tspan12, Tst, Tyrobp, Ube2l6, Upb1, Uqcrc2, Uqcrh, Uso1, Vkorc1, Vps51, Vtn, Wfdc2,
Zfp36l1, Znrf1
